Screen: Cell-essential genes in COLO 680N
Species: Homo sapiens
Database: BioGRID ORCS
Description: Genes with a Scaled Bayesian Factor (BF) greater than 0 were identified as fitness genes (hits) for this cell line in this CRISPR screen. The modified BAGEL analysis computed gene-level BFs by the sgRNAs by averaging them instead of summing them. A 5% FDR threshold was used.
Cells: COLO 680N (Esophageal Cancer Cell Line)
Setup: Timecourse, 14 Days
Phenotype: cell proliferation
Library: Human CRISPR Library v.1.1 (CRISPRn, knockout, Cas9)
Format: Pool, negative selection
Genes scored: 17995
Analysis: BAGEL
Hit criterion: Score.1 (Bayes Factor) > 0.0
Study: Behan FM (2019), PMID 30971826

Hits (1471):
LCE1E, DDX47, RPL26, DARS1, RPL17, RPS7, INTS11, ATP6V0D1, CCT6A, VCP, SBDS, PSMC3, RPA3, DTL, RUVBL2, PRPF19, SF3B6, GTPBP4, PRKRA, PAFAH1B1, GINS4, SF3B5, RPS4X, UBA52, EFTUD2,
DDX54, TUBG1, XAB2, UBL5, POLR1F, TOP2A, THOC2, SPC25, SNRPG, SNRPE, SNRPD3, SNRPD1, SNRPA1, SMU1, SF3B3, SEC61A1, RSL24D1, RRN3, RPS28, RPS23, RPS18, RPS16, RPS12, RPL37A, RPL34,
RPL32, RPL31, RPL3, RPL21, RPL18A, RPL15, RPL13, RPL12, RGPD6, RAN, PUF60, PSMB4, PSMB3, PSMA6, PSMA5, PSMA1, PRPF38A, POLR2B, POLR2A, POLD1, PLK1, PHF5A, PFDN6, PCNA, NIP7,
SNU13, CIAO3, MED14, MAT2A, MAK16, MAD2L1, LSM3, KIF11, IARS1, H2BC7, H2BC3, GTF2E1, GSPT1, FAM86B1, ERCC3, EIF4A3, DHFR, CDC27, BCL2L2-PABPN1, ALYREF, ALG1L1P, ABCE1, DHDDS, RPL11, SF1,
COPB2, CDK1, SRP54, RPSA, NUTF2, CCT3, EEF2, YRDC, DBR1, ATP6V1A, ATP6V0C, LSM7, VCY, SARS1, SUPT6H, RPS15, TUBB, PPIA, GPN2, H2BC15, RAD51, PKMYT1, IPO11, DTYMK, SACM1L,
HMGCS1, COPS5, KIF23, ANAPC10, HNRNPL, PSMA2, RTF2, PSMA3, NARS1, NOP58, CDC16, YARS1, LSM2, PRMT1, AARS1, TBCB, CSE1L, HSPA9, ORC6, RPL36, PPAN, CLP1, EIF1AX, POLR2F, HAUS1,
EIF3A, PHB1, MCM2, CDC7, CHMP7, MCM3AP, ESPL1, SEC13, SNRPF, CHAF1B, LSM5, CDT1, CPSF3, RPS20, NAA38, MDN1, NOP16, GINS1, SRP19, POLR3B, BIRC5, RPS19, SRSF3, TBCD, RBMX,
GMPPB, PSMD6, GTF2E2, SF3A3, RPL6, BRF2, MIS12, ANKLE2, GNL3, UXT, ARIH1, RBBP4, EXOSC4, NELFCD, BCLAF1, CRNKL1, WDR33, ATP6V1C1, ADAR, NEDD8, IGBP1, CTCF, CKAP5, TSR2, RPS11,
AURKB, SSU72, ERH, UBE2I, LARS1, AQR, COPB1, DYNC1I2, CCNA2, SS18L2, CFAP298, SRSF7, RPL27A, GINS2, FARSB, TUBGCP4, TRAPPC3, SART3, MARS1, PRIM1, SYMPK, PSMB2, EFL1, WEE1, PRELID1,
ACTR10, VPS28, RPS8, TRAPPC8, TBL3, NUBP1, PRPF31, SPC24, PSMG4, RPAP1, RPL5, COPS6, CCT8, RPS15A, QARS1, PRELID3B, MED6, VPS25, CENPM, RACGAP1, SNRNP70, NCBP1, POLR2C, POP5, SMG6,
TRAPPC2, KNL1, PSMB5, RRM1, MED4, PHB2, BUB3, SNRNP25, TOPBP1, RPL7L1, ALDOA, RPS5, RPL7, DNM2, GTF2B, EXOSC6, MCM7, RBBP8, ALG2, PHAX, WDR43, COPS8, RPS21, RSL1D1, U2AF1,
DKC1, TRMT112, INTS9, PSMA7, POLR2G, POLR1B, DAD1, THOC7, UPF2, PMF1-BGLAP, SMC1A, RPS13, LUC7L3, RANGAP1, RPS14, EEF1A1, NAA50, EIF3D, SOD1, CDC42, TSG101, NOP56, CHEK1, PMF1, CDC20,
SMG5, ARL2, POLR3A, KIN, FIS1, EXOSC2, SEM1, DDB1, TCP1, TICRR, ECD, ATR, GTF3A, EIF2B4, NSF, TUT1, POLR3H, ATP6V1E1, COPZ1, SLU7, RPL22, WDR7, CTDP1, CDC23, NAA15,
NUP88, CHMP6, RPS27A, UTP15, LAS1L, DONSON, RFC2, OGT, RPL30, TERF1, DDX56, PCID2, SUPT5H, U2AF2, MZT1, MED31, RPL23, ATP6V1B2, RACK1, XRCC6, DUT, EIF3B, BOP1, WDR12, NPIPA5,
CENPN, SNRPD2, ISCU, LYRM4, HNRNPK, NOB1, MTREX, PPP1R10, COPG1, CDC45, MFAP1, SF3B4, PAM16, UTP20, HEATR1, CHMP2A, SNAPC3, WDR46, PSMB7, NIFK, COPA, NUS1, NOL6, NUP160, GUK1,
VARS1, COPS2, DIMT1, LSM4, ISG20L2, ERVW-1, TMED10, RBM17, EXOSC9, RPL27, CDC5L, NUP155, PES1, THOC5, CENPC, U2SURP, DHX37, MED20, POLR3F, DDOST, PGGT1B, DHX15, EIF2B2, GPN1, POLR3K,
PRPF4, LTO1, RPS2, PREB, NPLOC4, SNRNP200, TONSL, DCTN6, RPL7A, RPL18, MED28, TBC1D3F, RPS24, RPLP1, PWP2, CENPW, MYC, RFC5, ACO2, YJU2, NUP205, PSMB6, ISY1, SFPQ, TARS1,
PA2G4, RFC3, RFC4, POLR1C, CARS1, EIF3CL, LONP1, NSL1, WDR70, GMPS, ALG11, PPIL4, NCBP2, GNL3L, RBM25, DDX39B, SF3A2, XRCC5, RBBP6, HSPA8, EIF3I, PPP1R12A, GAPDH, RPL8, TXNL4A,
PSMD14, PPP1CB, EIF2B3, POLR2H, USP39, POLR2E, RPA1, NUDT21, INTS3, PPP2R1A, POLR2D, UFD1, POLD2, HAUS6, HYPK, DDX10, NAPA, ATP6V1H, NCAPD2, TUBA1B, RCL1, FBXO5, EPRS1, NRF1, CDK9,
TOP1, RPL24, NCAPG, NOL8, CDC37, RPF2, HAUS7, CCNK, TUBGCP3, UTP25, HCFC1, RRS1, USPL1, POLR2L, CDK7, POLR2I, SLC35B1, TOMM22, RRP9, NELFA, BUD31, SNRPB, SNF8, RGPD2, POLR2K,
DHX16, KRR1, GPS1, RPL23A, DCTN3, RPS3, C12orf75, CMPK1, MCM6, INO80, EIF3F, CRCP, UBAP1, PSMD3, CLNS1A, RIOK2, NUP133, SPOUT1, RAD21, AP2M1, NVL, PRAMEF6, RPS9, KANSL2, CCT7,
UTP11, SDAD1, YBX1, PCBP2, SAE1, GPKOW, URI1, NSA2, YKT6, NEDD1, SGO1, SSX4, WDR75, CCT2, CCNH, DDX59, CENPE, RUVBL1, ALG1, RPP38, FCF1, ARGLU1, RPL28, PPIL2, PDCD7,
DDX3X, CDC123, ATP6AP1, MED22, PSMC6, LTV1, GTF2A2, H2BC9, H2BC4, RPL19, VIRMA, TIMM44, RPL10A, PRC1, BMS1, PGD, ANAPC4, RPL4, POLR3E, SNRPB2, IFITM3, NSMCE2, MED11, H2AC14, NOP14,
GOLGA6A, NAPG, EEF1B2, PSMA4, NSMCE3, RPL14, SEC61G, NAT10, NOC2L, ETF1, EIF3G, RRP1, COPS4, SNW1, PSMD1, SYF2, ELAC2, FDX2, GEMIN8, DDX49, CPSF6, MCM10, RBMXL1, SMC3, TRNT1,
MEPCE, BANF1, SMG1, RNPC3, TIMM23, STX18, POMP, ZRSR2, CEBPZ, KRTAP4-11, INTS7, IMP4, ABCF1, SUPT16H, UBTF, TRIM48, ATP6AP2, MTBP, PSMD2, POLE, LIN52, DDX41, CCDC174, NKAP, NOL9,
TAF6, WDHD1, EXOSC7, NUP62, PDRG1, NRDE2, KARS1, EXOSC8, PFDN2, USP5, RMP64, KCMF1, SPDL1, NOPCHAP1, RBM14, SF3B1, RPLP2, SRSF10, RPN1, SCFD1, SMC6, TYMS, ELOB, DSN1, RABGGTB,
BET1, ORC5, XRN2, SEH1L, CDC26, ACTR2, HUWE1, RHOQ, TXNL4B, TANGO6, DDX18, EIF2B5, SMC5, FBXW11, BRF1, EXOSC3, PRPF6, USP37, EWSR1, RARS1, SKIC8, CACTIN, ATP6V1G1, SMC2, EIF2S1,
TSLIG1, MPHOSPH8, CDC73, RPF1, POLR3C, FAM32A, CTR9, EIF3C, INCENP, GARS1, NUP58, VRK1, SRBD1, TFRC, THOC3, TAF10, CCT5, WARS1, MPHOSPH10, WDR36, RHEB, BUD23, MCM5, UPF1, PRR13,
SAP30BP, FAM133B, TFIP11, NUF2, PAK1IP1, AAMP, TTC27, AP2S1, CWC22, FARSA, ABCB7, SNAPC1, SAP18, INTS12, TIMELESS, GBF1, DNAJC17, DYNC1H1, KAT8, HGS, BUB1B, UBE2M, MED30, DHFR2, PLRG1,
PRPF38B, ATP6V1D, YJU2B, DCTN5, PSMB1, CCT4, KANSL3, RAC1, GRPEL1, NUP98, INTS8, GTF2F1, RPS6, BAK1, ARMC7, ZMAT2, AFG3L2, SUGP1, SRP9, EIF2S3, PPP1R11, VPS4A, LCE1A, EEF1G, PSMC5,
ZC3H13, TNPO3, RNF103-CHMP3, PPP1CA, MED17, VMA22, NELFB, PCBP1, INTS2, RABGGTA, NACA, RNGTT, SRPRA, TRAPPC5, CNTNAP3B, RB1CC1, CLSPN, PSMG3, NPAT, RPL13A, RPAP2, 729574, AFG2B, RBBP5, YAE1,
RNMT, TAF1B, WDR3, MED27, TOMM40, RAMAC, KRTAP5-10, EIF5, H3C13, SRSF2, SNRNP35, TUBGCP2, UTP4, RPL36A, UTP6, POP7, NOP2, FSAF1, RIOK1, H2BC11, SF3A1, GTF2F2, ERCC2, SNRNP27, CIAO2B,
TPT1, GEMIN5, MBTPS1, CPSF1, TUBGCP6, GEMIN7, BYSL, NGDN, PSMD4, C19orf53, YPEL5, HNRNPM, LETM1, RPL35, PRPF8, DIS3, ANAPC1, MRPL34, KIF18A, ZNG1C, WDR18, NCAPH, CPSF2, HJURP, MAGOH,
NHP2, RPN2, XPO1, CIAO1, BCCIP, PGAM4, PSMD12, TAF1, UBA1, TTC1, TUBA1C, MAX, NOC4L, BCAS2, SON, MBTPS2, EMC7, PTPN11, POP1, SDE2, LSG1, RBX1, CDCA5, SNAPC2, SENP6,
ILF3, ELOC, CIAPIN1, EIF6, BRD4, H2AC16, ANAPC2, LCE1F, RFC1, LGALS9C, SLC39A10, MTOR, MED21, ZPR1, TRRAP, SLBP, POLR1H, RPA2, H2AC15, CCAR1, KRTAP9-4, ATXN10, RPL37, GEMIN6, PSMD11,
CENPA, RBM48, POLR1A, MCPH1, RAE1, DSCR4, RPP21, SSRP1, PISD, LSM11, UBE2N, EXOSC5, PIK3R4, MYBBP1A, ZC3H8, GABPA, WDR5, PRPF40A, RMP24, CHCHD4, INTS4, DCTN2, NUCLEOLIN, ESS2, ATRIP,
YWHAE, HAUS3, LEMD2, SOD2, CENATAC, SPCS3, UBA2, FNTA, RRM2, NAA10, CSTF3, RNF113A, RPP30, GTF3C1, GGTLC2, ZNF593, NAA20, TXN, RBMX2, THAP5, NLE1, ABT1, YWHAZ, KPNB1, SRFBP1,
HAUS8, RAD51C, HSPE1, HNRNPC, MED9, TRIAP1, SRRT, AHCTF1, CSNK1A1, SCD, TUBGCP5, PRAMEF5, DDX27, SHQ1, PNN, VPS18, LSM6, ADSL, PARL, KRTAP4-2, WDR82, PRPF18, ATP6V0B, TP53RK, MED7,
RPAP3, HBS1L, INO80B, LIMS4, MAD2L2, UFL1, PFN1, PTTG1, ARCN1, SKA2, ANAPC5, RNPS1, URB1, METTL16, UFSP2, TRPM7, WBP1, MCM3, DHX38, KRTAP5-6, DYNLRB1, SSX2, EIF2S2, UBB, IGLON5,
RPLP0, FTSJ3, TTI2, DNAJA3, ATP5F1A, MRGBP, AK4, ZNG1A, NRBF2, RASA4B, MIX23, SRPRB, NASP, LIN9, SKA1, SPRTN, PNO1, DDX20, PSMD13, EIF4E, SMS, HTATSF1, TIMM13, WDR77, ZBTB35,
ZNF407, DENR, RRP7A, NUBP2, CHAF1A, SLC39A7, INTS6, DDX11, CSNK2B, DNAAF10, GINS3, ATG9A, ZMAT5, PSMD8, ORC3, PLK4, TOMM20, HAUS4, EIF1, HAUS5, BACC1, GTF2H1, SAMM50, CNOT1, CHERP,
RPL35A, POLA1, NDC80, HNRNPU, DDX51, DDX42, MAP1LC3B, MCM4, NFE2L3, NUDC, NOP10, TCOF1, GNL2, NUP85, MMS22L, ISY1-RAB43, AURKA, COX20, RPP40, H3-4, SASS6, BRIX1, ATP6V1F, MTERF3, SBNO1,
FAU, USP8, TOP3A, FUBP1, IDI1, H3C14, TAF12, IPO13, PRPF39, CDC6, INTS1, EBPL, YAP1, ATL2, RPP14, CDIPT, RCC1, CCDC107, PDCD5, COPE, ZNF335, GRWD1, RPL38, SNAPC5, HMGA1,
UGP2, UBE2D3, SF3B2, CHMP3, NSMCE1, MPHOSPH6, TSEN34, ACTB, AMD1, PMPCB, RBM19, PSMD7, NUP153, CMC1, OTOP1, NCAPG2, RNF20, TBCA, CRLS1, NSMCE4A, H2AC17, SPDYE1, HAUS2, FKBP1A, AP1S2,
ZNHIT6, RNF8, CCND1, NUMA1, DEXI, POP4, STRAP, SNRNP40, GLRX, TTI1, CINP, PPP1R7, DDRGK1, TINF2, ORC4, THOC1, NRBP1, TRIM49D1, SLC9B1, TMA16, CRCT1, ZWINT, SHLD1, FAR2, HDAC3,
CCDC59, PPP4C, DDX23, POLE2, SMNDC1, GOSR2, ZCCHC9, MBD3, PSMC1, TAF1C, NOL10, RBM28, GET3, SRP14, ASCC3, TRAPPC1, UBE2L3, URB2, GTF2A1, RBM22, NUDT4, SLC25A5, FIP1L1, H2BC13, RRP15,
TMSB15A, ATP5MG, EXOC1, KRTAP4-12, GTF3C2, MMS19, AGAP6, PCYT1A, PABPN1, TMEM230, OSGEP, LENG8, PDCD11, ZBTB17, SETD1A, ATP2A2, USP7, SSB, CCNYL1, C1D, DMAP1, TAF7, TAF2, TRIM49, NUFIP1,
ORC1, ZBTB11, ARPC4, IST1, RBM8A, BUB1, APOBEC4, DHX36, AKIRIN2, DBF4, SNRPC, HAPSTR1, AATF, LCE3D, SMC4, CDK11A, ATP6V0E1, SKA3, USP18, H3-3B, IMMT, PRPF3, UFC1, COX17, ANAPC11,
MYL12A, MRTO4, NOTCH2NLA, SRP68, CEP192, METTL14, ELP3, CD3D, ZNF207, CDCA8, HYDIN, TRMT5, RAB1A, ACTL6A, SURF6, DNTTIP2, ANKRD34B, ESF1, ILF2, TLK2, RINT1, DOHH, PTMS, GRB2, MCRS1,
LIMS3, CENPL, AGAP7P, NELFE, HNRNPH1, SINHCAF, KRTAP9-6, MRPL36, INTS10, PIP5K1A, ATP5MC1, SMARCA4, ATP1A1, CENPI, ANLN, A1CF, ZNF830, NUP54, DNAJC9, EIF5B, EIF3J, MCTS1, NUP214, CTAGE9, NCOA4,
EIF5A, NOL12, IMP3, YTHDC1, NDUFB3, TRAIP, CFAP20, VPS13D, ATP5PF, ELP1, MED29, WTAP, ELP2, ZNF141, NUP93, EXOSC10, GLE1, FNTB, MVK, DHX8, EIF1AD, SLC6A8, KIF20A, INTS5, TBC1D10C,
POLR1D, TIAL1, ZCRB1, GON4L, SMAGP, CEP295, TRIP13, ELF2, MAEA, TUBG2, TADA2B, LAGE3, UGCG, POC1A, AFG2A, THG1L, ELP4, MRPL45, WAPL, BRI3, ING3, FAP, DR1, B3GNT2, UTP14A,
SRRM1, TTK, LLPH, DEFB115, DDX46, NPHS2, AKR1D1, EGR2, ODF1, KRTAP4-7, HSPA5, COIL, ELL2, OPA1, UBA3, POTEJ, PMPCA, SARNP, MRPS5, RNASEK, TEX10, DDX6, RAD17, MGAT4A, SNRNP48,
SPCS2, APIP, NCAPD3, MLX, NOSIP, FAM25A, STAG2, UTP23, MRPS21, STRADB, GGTLC1, ZNF285, EIF3M, CCDC12, NIPBL, AHCY, AK2, PFDN1, H2AJ, TCEAL3, FTH1, AFP, L3MBTL3, CDK2, PIK3C3,
PYGM, NAA25, TMEM273, TNPO1, NOP9, CHMP5, EIF4G1, RPS19BP1, AGBL3, OCIAD1, RBM7, HEPN1, IER3IP1, PLG, SFSWAP, COX19, CDC40, RRP36, PLGLB2, ARHGEF7, SPRR1B, NDUFAB1, SHOC2, RPRD1B, KRTAP4-8,
FRG2C, PKN2, ZC3H18, POTEI, UQCRH, XAGE3, PAPOLA, TSR1, CTPS1, NUP50, H2BC8, FAM86C1P, TAMM41, POLR1G, COG3, MRPL37, SRCAP, POLA2, PTP4A1, TRIM64B, NKAPD1, ELL, H2AC12, NFYB, SUDS3,
SEC16A, UBE2H, TBL1XR1, PFDN5, CHTOP, ESCO2, SMARCE1, BRD8, ASH2L, NFYC, CACYBP, UTP18, PPP3CB, RNF4, ARPC2, SYS1, UBE2NL, RAB1B, MLST8, KIF22, IARS2, CYB561, GOT2, DDX52, NOM1,
TAF1A, PNPLA8, SVIP, IMPDH2, FCGR1A, SNAPC4, PIGY, H3-5, EDF1, SPMIP10, LTF, MED18, PPP1R1A, HMGCLL1, VTI1B, CTU1, CYTH1, ACTR3, MOCS2, CAPZB, SREK1IP1, BANP, RWDD4, NFRKB, MFN2,
ITGB1, KRTAP21-1, SNAPIN, ZNF705D, STX5, DEFB129, CCNB1, BRCA2, NFATC2IP, ANTXRL, CEP290, ZBED11, FASN, KMT2B, RNF168, TSEN2, IL18, NDC1, NOLC1, EIF1AY, TMEM50B
